Signature: ROSCOVITINE
Species: Homo sapiens
Database: PTMsigDB
Category: sites that change under a drug in P100 assays

Proteins with sites that go up (81):
- CHAMP1 (chromosome alignment maintaining phosphoprotein 1): S386 up; S214 up
- USF1 (upstream transcription factor 1): S186 up
- CEP170 (centrosomal protein 170): S466 up; S359 up
- MTA2 (metastasis associated 1 family member 2): T534 up
- CDK12 (cyclin dependent kinase 12): T692 up
- TBC1D4 (TBC1 domain family member 4): S318 up
- CPEB2 (cytoplasmic polyadenylation element binding protein 2): S89 up
- USP19 (ubiquitin specific peptidase 19): S183 up
- CTNNB1 (catenin beta 1): S552 up
- MLLT1 (MLLT1 super elongation complex subunit): S475 up
- CDK16 (cyclin dependent kinase 16): S95 up
- CAD (carbamoyl-phosphate synthetase 2, aspartate transcarbamylase, and dihydroorotase): S1406 up
- VASP (vasodilator stimulated phosphoprotein): S239 up
- SLK (STE20 like kinase): S189 up
- PSMA1 (proteasome 20S subunit alpha 1): S177 up
- MAPKAP1 (MAPK associated protein 1): S315 up
- PLEC (plectin): T3785 up
- COPB2 (coat protein complex I subunit beta 2): S859 up
- PFKFB2 (6-phosphofructo-2-kinase/fructose-2,6-biphosphatase 2): S466 up
- PRP4K (pre-mRNA processing factor kinase PRP4K): Y849 up
- CASKIN2 (CASK interacting protein 2): S858 up
- PDS5A (PDS5 cohesin associated factor A): T1208 up
- RPLP1 (ribosomal protein lateral stalk subunit P1): S104 up
- RBBP6 (RB binding protein 6, ubiquitin ligase): S1277 up
- SRRM1 (serine and arginine repetitive matrix 1): S450 up
- EIF3F (eukaryotic translation initiation factor 3 subunit F): S258 up
- SRSF4 (serine and arginine rich splicing factor 4): S448 up
- PTK2 (protein tyrosine kinase 2): Y576 up
- SLTM (SAFB like transcription modulator): S553 up
- GFPT1 (glutamine--fructose-6-phosphate transaminase 1): S261 up
- MAGED2 (MAGE family member D2): S206 up
- HUWE1 (HECT, UBA and WWE domain containing E3 ubiquitin protein ligase 1): S1084 up
- PML (PML nuclear body scaffold): S518 up
- PABIR2 (PABIR family member 2): S50 up
- SALL2 (spalt like transcription factor 2): S684 up
- CLK2 (CDC like kinase 2): S142 up
- OFD1 (OFD1 centriole and centriolar satellite protein): S899 up
- NUP160 (nucleoporin 160): S1157 up
- NAA38 (N-alpha-acetyltransferase 38, NatC auxiliary subunit): S18 up
- NR4A1 (nuclear receptor subfamily 4 group A member 1): S14 up
- DENR (density regulated re-initiation and release factor): S73 up
- SF1 (splicing factor 1): S80 up; S82 up
- FLNA (filamin A): S1533 up
- DSTN (destrin, actin depolymerizing factor): S3 up
- RPL30 (ribosomal protein L30): S10 up
- WDR62 (WD repeat domain 62): S1123 up
- DCAF1 (DDB1 and CUL4 associated factor 1): S1000 up
- ENSA (endosulfine alpha): S83 up
- ANLN (anillin, actin binding protein): S927 up
- FRMD4A (FERM domain containing 4A): S694 up
- CCDC8 (coiled-coil domain containing 8 subunit of 3M complex): S142 up
- SHROOM4 (shroom family member 4): S664 up
- TRPS1 (transcriptional repressor GATA binding 1): S573 up
- ARHGEF12 (Rho guanine nucleotide exchange factor 12): T736 up
- SNX1 (sorting nexin 1): S188 up
- LMNA (lamin A/C): S22 up
- KAT7 (lysine acetyltransferase 7): T88 up
- ZC3H18 (zinc finger CCCH-type containing 18): S534 up
- PXN (paxillin): S106 up
- PUM1 (pumilio RNA binding family member 1): S209 up
- AHNAK2 (AHNAK nucleoprotein 2): S842 up
- MLF2 (myeloid leukemia factor 2): S238 up
- NUCLEOLIN (nucleolin multifunctional protein): S67 up
- NOL7 (nucleolar protein 7): S133 up
- SEPTIN7 (septin 7): T426 up
- BAD (BCL2 associated agonist of cell death): S99 up
- LIMCH1 (LIM and calponin homology domains 1): S231 up
- SRRM2 (serine/arginine repetitive matrix 2): S1857 up; S876 up
- NCOR1 (nuclear receptor corepressor 1): S2184 up
- USF2 (upstream transcription factor 2, c-fos interacting): S222 up
- SH3GL1 (SH3 domain containing GRB2 like 1, endophilin A2): S288 up
- ATRIP (ATR interacting protein): S518 up
- BIN1 (bridging integrator 1): S331 up
- TRIP12 (thyroid hormone receptor interactor 12): S267 up; S312 up
- WDR44 (WD repeat domain 44): T219 up
- ZNF318 (zinc finger protein 318): S1856 up
- KIF5B (kinesin family member 5B): T935 up
- MAP1S (microtubule associated protein 1S): S731 up
- DDX46 (DEAD-box helicase 46): S804 up
- NUMA1 (nuclear mitotic apparatus protein 1): S1225 up
- UNC13D (unc-13 homolog D): S150 up

Proteins with sites that go down (73):
- REXO4 (RNA exonuclease 4): S15 down
- PSMA5 (proteasome 20S subunit alpha 5): T55 down
- ABI2 (abl interactor 2): S242 down
- DNTTIP2 (deoxynucleotidyltransferase terminal interacting protein 2): T61 down
- RRBP1 (ribosome binding protein 1): S615 down
- APC (APC regulator of Wnt signaling pathway): S2674 down
- SF3B2 (splicing factor 3b subunit 2): S309 down
- CLNS1A (chloride nucleotide-sensitive channel 1A): S102 down
- BRIP1 (BRCA1 interacting DNA helicase 1): S206 down
- U2AF2 (U2 small nuclear RNA auxiliary factor 2): S2 down
- HSF1 (heat shock transcription factor 1): S363 down
- EHMT2 (euchromatic histone lysine methyltransferase 2): S289 down
- ESR1 (estrogen receptor 1): S167 down
- CCNL1 (cyclin L1): S374 down
- SPATS2L (spermatogenesis associated serine rich 2 like): S135 down
- PHLDB1 (pleckstrin homology like domain family B member 1): S461 down; S578 down
- SMARCA4 (SWI/SNF related BAF chromatin remodeling complex subunit ATPase 4): S1417 down
- KDM5A (lysine demethylase 5A): S204 down
- STRN (striatin): S245 down
- PPP1R35 (protein phosphatase 1 regulatory subunit 35): S52 down
- RBBP5 (RB binding protein 5, histone lysine methyltransferase complex subunit): S497 down
- CSNK1A1 (casein kinase 1 alpha 1): S156 down
- NPM1 (nucleophosmin 1): S254 down
- PABIR1 (PP2A Aalpha (PPP2R1A) and B55A (PPP2R2A) interacting phosphatase regulator 1): S37 down
- AKAP12 (A-kinase anchoring protein 12): S514 down
- MSL2 (MSL complex subunit 2): S345 down
- BCLAF1 (BCL2 associated transcription factor 1): T840 down
- S100A11 (S100 calcium binding protein A11): S5 down
- PDS5B (PDS5 cohesin associated factor B): S1383 down
- MKI67 (marker of proliferation Ki-67): S1207 down
- UBR4 (ubiquitin protein ligase E3 component n-recognin 4): S625 down
- PPP1R12A (protein phosphatase 1 regulatory subunit 12A): S507 down
- TCP11L1 (t-complex 11 like 1): S55 down
- HNRNPU (heterogeneous nuclear ribonucleoprotein U): S4 down
- WWTR1 (WW domain containing transcription regulator 1): S105 down
- HNRNPA3 (heterogeneous nuclear ribonucleoprotein A3): S358 down
- PAK4 (p21 (RAC1) activated kinase 4): S181 down
- ADD1 (adducin 1): S465 down
- RANBP2 (RAN binding protein 2): S2668 down
- LRRFIP1 (LRR binding FLII interacting protein 1): S120 down
- TTN (titin): S33614 down
- RPL28 (ribosomal protein L28): S37 down
- DBNL (drebrin like): S275 down
- SMG7 (SMG7 nonsense mediated mRNA decay factor): S781 down
- NUP153 (nucleoporin 153): S334 down
- ZRSR2 (zinc finger CCCH-type, RNA binding motif and serine/arginine rich 2): S384 down
- ZNF609 (zinc finger protein 609): S578 down
- TRIM28 (tripartite motif containing 28): S757 down
- AHSG (alpha 2-HS glycoprotein): S138 down
- PPIG (peptidylprolyl isomerase G): T358 down
- LPAR1 (lysophosphatidic acid receptor 1): S358 down
- MAPKAPK5 (MAPK activated protein kinase 5): T368 down
- RAPH1 (Ras association (RalGDS/AF-6) and pleckstrin homology domains 1): S1154 down
- RBM23 (RNA binding motif protein 23): S142 down
- RSBN1 (round spermatid basic protein 1): S554 down
- CWC22 (CWC22 spliceosome associated protein): S61 down
- UBAP2L (ubiquitin associated protein 2 like): S609 down
- NEMF (nuclear export mediator factor): S417 down
- CNOT12 (CCR4-NOT transcription complex subunit 12): S1024 down; S498 down
- CTNNA1 (catenin alpha 1): S641 down
- GPRIN1 (G protein regulated inducer of neurite outgrowth 1): S75 down
- RBBP8NL (RBBP8 N-terminal like): S283 down
- TERF2IP (TERF2 interacting protein): S203 down
- GAS2L1 (growth arrest specific 2 like 1): S316 down
- MAP2K4 (mitogen-activated protein kinase kinase 4): S80 down
- MLPH (melanophilin): S337 down
- WASHC2A (WASH complex subunit 2A): S158 down; S160 down; S498 down
- RBMX (RNA binding motif protein X-linked): S284 down
- NDRG1 (N-myc downstream regulated 1): S330 down
- PDAP1 (PDGFA associated protein 1): S178 down
- TOP2B (DNA topoisomerase II beta): S1581 down
- OTUD7B (OTU deubiquitinase 7B): S508 down
- CEP128 (centrosomal protein 128): S1008 down

Proteins with sites that go both ways (2):
- AHNAK (AHNAK nucleoprotein): S5099 down; S41 up; T324 up; S5841 down
- LARP1 (La ribonucleoprotein 1, translational regulator): S774 up; S548 down
